Gallic acid (hydrate)_NCI-H2122
Homo sapiens, Harmonizome dataset Tahoe Therapeutics Tahoe 100M Perturbation Atlas

Gallic acid (hydrate) perturbation in NCI-H2122 cell line (Tahoe Therapeutics)

Set type: drug perturbation
Association: gene-drug perturbation associations by differential expression of gene following drug perturbation
Measurement: gene expression by RNA-seq

Increased expression (100):
- HSP90AA1 (heat shock protein 90 alpha family class A member 1)
- ASPH (aspartate beta-hydroxylase)
- HMGA2 (high mobility group AT-hook 2)
- MAP4K4 (mitogen-activated protein kinase kinase kinase kinase 4)
- LIMCH1 (LIM and calponin homology domains 1)
- CD55 (CD55 molecule (Cromer blood group))
- DST (dystonin)
- LMO7 (LIM domain 7)
- FN1 (fibronectin 1)
- EXT1 (exostosin glycosyltransferase 1)
- KYNU (kynureninase)
- GRB10 (growth factor receptor bound protein 10)
- SMOC1 (SPARC related modular calcium binding 1)
- ZC3HAV1 (zinc finger CCCH-type containing, antiviral 1)
- IMMP2L (inner mitochondrial membrane peptidase subunit 2)
- AKAP12 (A-kinase anchoring protein 12)
- NR3C1 (nuclear receptor subfamily 3 group C member 1)
- FNDC3A (fibronectin type III domain containing 3A)
- MYO1E (myosin IE)
- ASAP1 (ArfGAP with SH3 domain, ankyrin repeat and PH domain 1)
- ACSL3 (acyl-CoA synthetase long chain family member 3)
- YWHAZ (tyrosine 3-monooxygenase/tryptophan 5-monooxygenase activation protein zeta)
- FNDC3B (fibronectin type III domain containing 3B)
- AGAP1 (ArfGAP with GTPase domain, ankyrin repeat and PH domain 1)
- NAMPT (nicotinamide phosphoribosyltransferase)
- IFIT2 (interferon induced protein with tetratricopeptide repeats 2)
- NALF1 (NALCN channel auxiliary factor 1)
- RBM39 (RNA binding motif protein 39)
- EGFR (epidermal growth factor receptor)
- MYO10 (myosin X)
- PDLIM5 (PDZ and LIM domain 5)
- CRIM1 (cysteine rich transmembrane BMP regulator 1)
- CTBP2 (C-terminal binding protein 2)
- HIVEP2 (HIVEP zinc finger 2)
- GRAMD1B (GRAM domain containing 1B)
- MED13L (mediator complex subunit 13L)
- MBNL1 (muscleblind like splicing regulator 1)
- IFIH1 (interferon induced with helicase C domain 1)
- ISG15 (ISG15 ubiquitin like modifier)
- NEK7 (NIMA related kinase 7)
- HNRNPC (heterogeneous nuclear ribonucleoprotein C)
- PELI1 (pellino E3 ubiquitin protein ligase 1)
- PLOD2 (procollagen-lysine,2-oxoglutarate 5-dioxygenase 2)
- JMJD1C (jumonji domain containing 1C)
- RICTOR (RPTOR independent companion of MTOR complex 2)
- FXR1 (FMR1 autosomal homolog 1)
- ARHGAP5 (Rho GTPase activating protein 5)
- GOLGA4 (golgin A4)
- GSK3B (glycogen synthase kinase 3 beta)
- TBC1D8 (TBC1 domain family member 8)
- PDE3A (phosphodiesterase 3A)
- PDE10A (phosphodiesterase 10A)
- EHBP1 (EH domain binding protein 1)
- GPCPD1 (glycerophosphocholine phosphodiesterase 1)
- GULP1 (GULP PTB domain containing engulfment adaptor 1)
- EFNA5 (ephrin A5)
- USP15 (ubiquitin specific peptidase 15)
- KMT2E (lysine methyltransferase 2E (inactive))
- XPR1 (xenotropic and polytropic retrovirus receptor 1)
- KDM5B (lysine demethylase 5B)
- GPRC5A (G protein-coupled receptor class C group 5 member A)
- SERPINE1 (serpin family E member 1)
- ABCA1 (ATP binding cassette subfamily A member 1)
- CDK6 (cyclin dependent kinase 6)
- TRIO (trio Rho guanine nucleotide exchange factor)
- CNKSR3 (CNKSR family member 3)
- MAML3 (mastermind like transcriptional coactivator 3)
- GBE1 (1,4-alpha-glucan branching enzyme 1)
- TRA2A (transformer 2 alpha homolog)
- ELL2 (elongation factor for RNA polymerase II 2)
- SERPINE2 (serpin family E member 2)
- PRRC2C (proline rich coiled-coil 2C)
- FAT1 (FAT atypical cadherin 1)
- GPBP1 (GC-rich promoter binding protein 1)
- KPNA4 (karyopherin subunit alpha 4)
- ABLIM1 (actin binding LIM protein 1)
- COL6A3 (collagen type VI alpha 3 chain)
- PRELID2 (PRELI domain containing 2)
- RAPGEF2 (Rap guanine nucleotide exchange factor 2)
- HUWE1 (HECT, UBA and WWE domain containing E3 ubiquitin protein ligase 1)
- MATR3 (matrin 3)
- RIGI (RNA sensor RIG-I)
- SYNE2 (spectrin repeat containing nuclear envelope protein 2)
- NPAS2 (neuronal PAS domain protein 2)
- NSMCE2 (NSE2 SUMO ligase component of SMC5/6 complex)
- VCL (vinculin)
- OGA (O-GlcNAcase)
- IGF2BP2 (insulin like growth factor 2 mRNA binding protein 2)
- LRMDA (leucine rich melanocyte differentiation associated)
- MYOF (myoferlin)
- RNF145 (ring finger protein 145)
- SRGAP1 (SLIT-ROBO Rho GTPase activating protein 1)
- PTPRK (protein tyrosine phosphatase receptor type K)
- TJP1 (tight junction protein 1)
- MGAT5 (alpha-1,6-mannosylglycoprotein 6-beta-N-acetylglucosaminyltransferase)
- CLIP2 (CAP-Gly domain containing linker protein 2)
- GPC6 (glypican 6)
- NFAT5 (nuclear factor of activated T cells 5)
- CHD1 (chromodomain helicase DNA binding protein 1)
- ARHGAP26 (Rho GTPase activating protein 26)

Decreased expression (100):
ATP2C2, FTH1, ATOSA, LAMC2, NDRG1, SLC24A3, CEMIP, LAMB3, IGFBP3, GAPDH, SAMD4A, SBF2, KRT17, ANTXR2, MDM2, CEACAM5, MCL1, FTL, ERO1A, S100A9, SOS2, MAP3K20, BACE2, PTPN12, KDM7A,
FBXL13, CBFA2T2, RB1CC1, MAP3K5, RPL19, ZMYND8, SOX4, MXD1, IGF2, EIF1, ZKSCAN1, STC1, HLA-B, MRPS6, DLG1, CSTB, CLMP, TMPRSS4, PRDM1, RAI14, ARHGEF4, FNIP1, MCTP2, CDKAL1, CATSPERB,
KPNA1, TMCC3, ROBO2, WASF2, SMCHD1, SMG6, PABPC1, THOC2, SREBF2, SLC25A37, TPI1, AKAP13, AHNAK, GNB1, PKM, CERS6, SMG1, BTBD10, HLA-A, LOC112694756, EPSTI1, PTPRE, ZNF217, APBB2, SHB,
IRAK2, RAB7A, OBSCN, PITPNM2, SMC5, SDC4, RREB1, MT2A, USP53, POLR2A, STXBP1, TMOD3, CSNK1E, CNOT2, BTG1, BMPR2, TM9SF3, RBCK1, PAG1, PRRC2B, B2M, DENND4C, ELOF1, MBD5, ITGA2
